# BA-77-IP18_0.1uM

Organism: Homo sapiens
Source: Harmonizome dataset NIBR DRUG-seq U2OS MoA Box Gene Expression Profiles
Set type: drug perturbation
Association: gene-drug perturbation associations by differential expression of gene following drug perturbation
Measurement: gene expression by RNA-seq

Dose=0.1uM, (r)-n-((5-(3-Chloro-4-cyanophenyl)pyridin-3-yl)(cyclopropyl)methyl)ethanesulfonamide, CYP11B2 gene inhibitor targeting CYP11B2 (Novartis, 66788819)

Increased expression (1):
MYL6

Link: https://pubchem.ncbi.nlm.nih.gov/compound/66788819
